Set: LJP006 A375 24H-WYE-125132-0.37
Species: Homo sapiens
Database: Enrichr library LINCS L1000 Chem Pert
Set type: genes differentially expressed after treatment with a drug or compound
Resource: https://clue.io/

Up-regulated or higher (72):
- ABLIM1 (actin binding LIM protein 1)
- ACKR3 (atypical chemokine receptor 3)
- ADGRG6 (adhesion G protein-coupled receptor G6)
- ADIRF (adipogenesis regulatory factor)
- AHNAK2 (AHNAK nucleoprotein 2)
- ALG13 (ALG13 UDP-N-acetylglucosaminyltransferase subunit)
- ASAP2 (ArfGAP with SH3 domain, ankyrin repeat and PH domain 2)
- ASS1 (argininosuccinate synthase 1)
- ATIC (5-aminoimidazole-4-carboxamide ribonucleotide formyltransferase/IMP cyclohydrolase)
- C7 (complement C7)
- CAPN3 (calpain 3)
- CCNB1IP1 (cyclin B1 interacting protein 1)
- CD44 (CD44 molecule (IN blood group))
- CD55 (CD55 molecule (Cromer blood group))
- COL14A1 (collagen type XIV alpha 1 chain)
- COL8A2 (collagen type VIII alpha 2 chain)
- COMP (cartilage oligomeric matrix protein)
- CSNK2A2 (casein kinase 2 alpha 2)
- DELE1 (DAP3 binding cell death enhancer 1)
- EEF1A2 (eukaryotic translation elongation factor 1 alpha 2)
- EEF2 (eukaryotic translation elongation factor 2)
- EIF3M (eukaryotic translation initiation factor 3 subunit M)
- EIF4B (eukaryotic translation initiation factor 4B)
- EPS8 (EGFR pathway substrate 8, signaling adaptor)
- GREM1 (gremlin 1, DAN family BMP antagonist)
- HMGA2 (high mobility group AT-hook 2)
- IFIH1 (interferon induced with helicase C domain 1)
- IGBP1 (immunoglobulin binding protein 1)
- ITPR3 (inositol 1,4,5-trisphosphate receptor type 3)
- KCNN4 (potassium calcium-activated channel subfamily N member 4)
- LETMD1 (LETM1 domain containing 1)
- LINC00342 (long independently transcribed non-coding RNA 342)
- LOC399491
- LPXN (leupaxin)
- LRPPRC (leucine rich pentatricopeptide repeat containing)
- MAFF (MAF bZIP transcription factor F)
- MDFIC (MyoD family inhibitor domain containing)
- MET (MET proto-oncogene, receptor tyrosine kinase)
- MFAP5 (microfibril associated protein 5)
- MMP3 (matrix metallopeptidase 3)
- MTMR11 (myotubularin related protein 11)
- MX1 (MX dynamin like GTPase 1)
- MYC (MYC proto-oncogene, bHLH transcription factor)
- NEAT1 (nuclear paraspeckle assembly transcript 1)
- NET1 (neuroepithelial cell transforming 1)
- NOP53 (NOP53 ribosome biogenesis factor)
- NPDC1 (neural proliferation, differentiation and control 1)
- NPIPA1 (nuclear pore complex interacting protein family member A1)
- NUPR1 (nuclear protein 1, transcriptional regulator)
- OXA1L (OXA1L mitochondrial inner membrane insertase)
- PABPC4 (poly(A) binding protein cytoplasmic 4)
- PAPSS2 (3'-phosphoadenosine 5'-phosphosulfate synthase 2)
- PARVA (parvin alpha)
- PKD1P1 (polycystin 1, transient receptor potential channel interacting pseudogene 1)
- PLCB4 (phospholipase C beta 4)
- PPFIBP2 (PPFIB scaffold protein 2)
- PSCA (prostate stem cell antigen)
- RBKS (ribokinase)
- RPL22 (ribosomal protein L22)
- SAMD4A (sterile alpha motif domain containing 4A)
- SLC25A6 (solute carrier family 25 member 6)
- SLC38A1 (solute carrier family 38 member 1)
- SLC39A14 (solute carrier family 39 member 14)
- SNHG32 (small nucleolar RNA host gene 32)
- SQSTM1 (sequestosome 1)
- SULF1 (sulfatase 1)
- TFPI2 (tissue factor pathway inhibitor 2)
- TGFBR3 (transforming growth factor beta receptor 3)
- TOX (thymocyte selection associated high mobility group box)
- TSPAN4 (tetraspanin 4)
- VWA8 (von Willebrand factor A domain containing 8)
- ZNF277 (zinc finger protein 277)

Down-regulated or lower (93):
ADI1, AKAP7, AKR1C3, ALDOC, ANP32E, AQP3, ARG2, ARHGDIB, ASF1B, AURKA, B4GALT5, BCAT1, BIRC5, CCNA2, CCND3, CDC25A, CDC42, CDC6, CDKN3, CFI, CSTA, CXCR4, CYP1B1, DBI, DDIT4,
DEFB1, DTL, ESR1, FABP4, FABP5, FAS, FEN1, GAS2L1, GINS1, GINS2, GJA1, GOLM1, GTSE1, H2AZ1, HSPA1A, HSPA2, ITGAE, KIF20A, KRT13, KRT14, KRT5, LAPTM5, LCP1, LMNB1, LPL,
LSM1, MCAM, MCM10, MEGF9, MMP7, MYBL2, NEFH, NRGN, NUSAP1, PELI1, PFKFB3, PKM, PODXL, POLE2, PSPH, PTGDS, RBX1, RNASE1, RRM2, S100A2, S100A4, SAP30, SC5D, SELENOT, SESN1,
SFN, SKP2, SNRPG, SRGN, STAB1, STAT3, SUB1, TACSTD2, TFF3, THAP11, TPM4, TRIP13, TUBA4A, TUBB2A, TUBB4B, TUBB6, TUBG1, VOPP1
